Organism: Homo sapiens
Source: Enrichr library Old CMAP
Set type: genes differentially expressed after treatment with a drug or compound
Resource: http://www.broadinstitute.org/cmap/

Up-regulated or higher (100):
- ACADS (acyl-CoA dehydrogenase short chain)
- ADORA1 (adenosine A1 receptor)
- AKR1C1 (aldo-keto reductase family 1 member C1)
- ALDOB (aldolase, fructose-bisphosphate B)
- AQP7 (aquaporin 7)
- ART1 (ADP-ribosyltransferase 1)
- ASPA (aspartoacylase)
- ATOSB (atos homolog B)
- BAAT (bile acid-CoA:amino acid N-acyltransferase)
- BORCS6 (BLOC-1 related complex subunit 6)
- CAMSAP1 (calmodulin regulated spectrin associated protein 1)
- CAPN9 (calpain 9)
- CASP10 (caspase 10)
- CD4 (CD4 molecule)
- CHRNE (cholinergic receptor nicotinic epsilon subunit)
- CNTN1 (contactin 1)
- COL6A1 (collagen type VI alpha 1 chain)
- CPS1 (carbamoyl-phosphate synthase 1)
- CR1 (complement C3b/C4b receptor 1 (Knops blood group))
- CRH (corticotropin releasing hormone)
- DDIT3 (DNA damage inducible transcript 3)
- DDX60 (DExD/H-box helicase 60)
- DLGAP4 (DLG associated protein 4)
- EFNB3 (ephrin B3)
- EHBP1L1 (EH domain binding protein 1 like 1)
- EPB41L4A-DT (EPB41L4A divergent transcript)
- ERCC2 (ERCC excision repair 2, TFIIH core complex helicase subunit)
- ETV5 (ETS variant transcription factor 5)
- FBXL15 (F-box and leucine rich repeat protein 15)
- FRMD8 (FERM domain containing 8)
- GP2 (glycoprotein 2)
- GRM1 (glutamate metabotropic receptor 1)
- H1-5 (H1.5 linker histone, cluster member)
- H2BC14 (H2B clustered histone 14)
- H3C7 (H3 clustered histone 7)
- H4C3 (H4 clustered histone 3)
- HPCAL4 (hippocalcin like 4)
- HYAL3 (hyaluronidase 3)
- ICA1 (islet cell autoantigen 1)
- IFITM1 (interferon induced transmembrane protein 1)
- IFT27 (intraflagellar transport 27)
- IKBKE (inhibitor of nuclear factor kappa B kinase subunit epsilon)
- IL23A (interleukin 23 subunit alpha)
- ING2 (inhibitor of growth family member 2)
- INKA2 (inka box actin regulator 2)
- ISG15 (ISG15 ubiquitin like modifier)
- ITGA8 (integrin subunit alpha 8)
- IZUMO4 (IZUMO family member 4)
- KANSL1L (KAT8 regulatory NSL complex subunit 1 like)
- KCNE1 (potassium voltage-gated channel subfamily E regulatory subunit 1)
- KDM4B (lysine demethylase 4B)
- KIF21B (kinesin family member 21B)
- LIN7A (lin-7 cell polarity scaffold A)
- LOC91316
- LOC92249
- MAPK8IP3 (mitogen-activated protein kinase 8 interacting protein 3)
- MGC5566
- MNMIP1 (manchette microtubule inner protein 1)
- MT1F (metallothionein 1F)
- MT1HL1 (metallothionein 1H like 1)
- MX2 (MX dynamin like GTPase 2)
- NBR2 (neighbor of BRCA1 lncRNA 2)
- NFKBIL1 (NFKB inhibitor like 1)
- NOCT (nocturnin)
- NPPA (natriuretic peptide A)
- NUDT7 (nudix hydrolase 7)
- NUPR1 (nuclear protein 1, transcriptional regulator)
- OAS1 (2'-5'-oligoadenylate synthetase 1)
- OPCML (opioid binding protein/cell adhesion molecule like)
- PDE4DIP (phosphodiesterase 4D interacting protein)
- PER3 (period circadian regulator 3)
- PLCH2 (phospholipase C eta 2)
- PPFIBP1 (PPFIB scaffold protein 1)
- PPP2R5B (protein phosphatase 2 regulatory subunit B'beta)
- PROC (protein C, inactivator of coagulation factors Va and VIIIa)
- RAB33A (RAB33A, member RAS oncogene family)
- RAPGEF5 (Rap guanine nucleotide exchange factor 5)
- RGS9 (regulator of G protein signaling 9)
- RIMS3 (regulating synaptic membrane exocytosis 3)
- RNF43 (ring finger protein 43)
- RPL23AP32 (ribosomal protein L23a pseudogene 32)
- S100A7 (S100 calcium binding protein A7)
- SHANK2 (SH3 and multiple ankyrin repeat domains 2)
- SIM2 (SIM bHLH transcription factor 2)
- SLC17A7 (solute carrier family 17 member 7)
- SPACA9 (sperm acrosome associated 9)
- SPOCK3 (SPARC (osteonectin), cwcv and kazal like domains proteoglycan 3)
- SPRY2 (sprouty RTK signaling antagonist 2)
- SSX3 (SSX family member 3)
- ST3GAL6 (ST3 beta-galactoside alpha-2,3-sialyltransferase 6)
- TBX5 (T-box transcription factor 5)
- TNXB (tenascin XB)
- TOP3B (DNA topoisomerase III beta)
- TP63 (tumor protein p63)
- TSPYL2 (TSPY like 2)
- WNT16 (Wnt family member 16)
- WSCD1 (WSC domain sialate O sulfotransferase 1)
- ZNF76 (zinc finger protein 76)
- ZNF821 (zinc finger protein 821)
- ZRSR2P1 (ZRSR2 pseudogene 1)

Down-regulated or lower (100):
LTBP1 GNS MBOAT2 CPD PLOD2 POMT2 MUC1 STT3A ATP7B HLA-DRB1 LOC100288413 SERINC1 CEMIP2 ATP13A3 OCLN SMPDL3B LAMB2 MAN2A1 ADGRL2 MUL1 CDH1 POR ARHGDIB ACVR1 ATP11B
SERINC5 ADAM9 FAT1 ADGRA3 LBR SGPP1 PCYOX1 TAOK1 ATP13A1 ZNF276 CASD1 IGSF1 EXT2 LAMB3 LAMA3 CDC50A CISH FZD3 SLC9A6 GLCE ITGA2 LIPA TFRC SORL1 DAG1
QSOX1 ALG9 PSAP ITGAV PTPRE PTPRK TMEM131 LAMB1 P4HA2 ITGA6 GLG1 PIEZO1 FKBP10 GJA1 LAMC1 ERMP1 MED15 PLA2G10 LOC285830 SOAT1 IGSF3 TPST2 DHCR24 TM9SF2 ZMPSTE24
GALNT7 CCDC47 CD302 COL4A5 SLC39A6 PTPRG MINPP1 LGR4 NCAM2 IGF2R PCDHB3 CTSC FZD6 ADGRG6 ROBO1 GAA UGGT1 DSG2 SLC38A10 PODXL TM9SF3 EPHA4 HMGCR CELSR2 PXDN

Set: verteporfin-6817
